Set: rotenone-5943
Species: Homo sapiens
Database: Harmonizome dataset CMAP Signatures of Differentially Expressed Genes for Small Molecules
Set type: small molecule perturbation
Association: gene-small molecule associations by differential expression of gene following small molecule perturbation
Measurement: gene expression by microarray

Increased expression (99):
ADAM15 ADPRM ALCAM ALDH4A1 ALPK1 ANGEL2 ARHGDIA ASAP3 ATF3 CACNA2D2 CARD9 CHAC1 CLCN6 CLCN7 CPQ CTIF DCTN1 DOC2A DRC3 DYRK1A EDRF1 EFNA3 ELAVL1 EPB41L4B ERG
ESR1 FAM53B FBXL2 FLJ11710 FSCN1 GMPR GPR161 GTF2A1 HFE HHAT HPS1 ICA1 ING1 ITGB3 KAZN KIF22 LCOR LIN7A LIN7B LPIN2 LTBP4 MARK4 MST1 MST1L MTCL2
MYL6 MYO1E NCAPH2 NFKBIB NPR3 NR2E3 NR4A2 NUPR1 OSMR PACC1 PDGFA PDGFB PDLIM5 POPDC3 PRB1 PTMS RAB11B RBM5 REEP2 RNF125 ROCK2 SAPCD1 SERHL2 SIGLEC15 SLC25A16
SLC30A3 SLC34A2 SLC7A11 SLC7A8 SMARCA4 SPRY4 SPRYD7 SPTAN1 SPTLC3 STAT1 STK4 TH TMEM121 TMPRSS2 TNFRSF25 TRMT9B TTLL7 UPF3A VAC14 VEGFA VGF WDTC1 XRCC4 ZNF197

Decreased expression (100):
- JAM3 (junctional adhesion molecule 3)
- F13A1 (coagulation factor XIII A chain)
- ELSPBP1 (epididymal sperm binding protein 1)
- H2AC14 (H2A clustered histone 14)
- FAM124B (family with sequence similarity 124 member B)
- UCN (urocortin)
- EGLN3 (egl-9 family hypoxia inducible factor 3)
- ZBTB6 (zinc finger and BTB domain containing 6)
- HYI (hydroxypyruvate isomerase (putative))
- CDCP1 (CUB domain containing protein 1)
- USP27X (ubiquitin specific peptidase 27 X-linked)
- ACADS (acyl-CoA dehydrogenase short chain)
- TRIM36 (tripartite motif containing 36)
- POLM (DNA polymerase mu)
- ARC (activity regulated cytoskeleton associated protein)
- SKAP1 (src kinase associated phosphoprotein 1)
- EHMT1 (euchromatic histone lysine methyltransferase 1)
- TRIM25 (tripartite motif containing 25)
- CDADC1 (cytidine and dCMP deaminase domain containing 1)
- CSF1R (colony stimulating factor 1 receptor)
- PHEX (phosphate regulating endopeptidase X-linked)
- FBXO2 (F-box protein 2)
- HOXC5 (homeobox C5)
- LINC03124 (long independently transcribed non-coding RNA 3124)
- FGF23 (fibroblast growth factor 23)
- RASL11B (RAS like family 11 member B)
- ACTA1 (actin alpha 1, skeletal muscle)
- ZFHX4 (zinc finger homeobox 4)
- EAF2 (ELL associated factor 2)
- USP5 (ubiquitin specific peptidase 5)
- PTPRH (protein tyrosine phosphatase receptor type H)
- HOXD11 (homeobox D11)
- INSIG2 (insulin induced gene 2)
- ZNF506 (zinc finger protein 506)
- LRRC20 (leucine rich repeat containing 20)
- SGK1 (serum/glucocorticoid regulated kinase 1)
- SYNE3 (spectrin repeat containing nuclear envelope family member 3)
- LINC00115 (long independently transcribed non-coding RNA 115)
- ZNF669 (zinc finger protein 669)
- CLSTN2 (calsyntenin 2)
- ALKBH4 (alkB homolog 4, lysine demethylase)
- ZNF408 (zinc finger protein 408)
- ZNF358 (zinc finger protein 358)
- MTCP1 (mature T cell proliferation 1)
- SIX3 (SIX homeobox 3)
- EN2 (engrailed homeobox 2)
- POU3F2 (POU class 3 homeobox 2)
- FAM76A (family with sequence similarity 76 member A)
- MYOC (myocilin)
- MICOS10P1 (MICOS10 pseudogene 1)
- CUZD1 (CUB and zona pellucida like domains 1)
- TBC1D2 (TBC1 domain family member 2)
- TAGLN3 (transgelin 3)
- SLC25A28 (solute carrier family 25 member 28)
- CDON (cell adhesion associated, oncogene regulated)
- STAG3 (STAG3 cohesin complex component)
- LTC4S (leukotriene C4 synthase)
- LGALS4 (galectin 4)
- SERPINE2 (serpin family E member 2)
- EEF2KMT (eukaryotic elongation factor 2 lysine methyltransferase)
- CCNJL (cyclin J like)
- MYO15A (myosin XVA)
- OLFML2B (olfactomedin like 2B)
- FOXN2 (forkhead box N2)
- RPS4Y1 (ribosomal protein S4 Y-linked 1)
- CDH10 (cadherin 10)
- HOXB2 (homeobox B2)
- MICAL3 (microtubule associated monooxygenase, calponin and LIM domain containing 3)
- CD83 (CD83 molecule)
- MBTPS2 (membrane bound transcription factor peptidase, site 2)
- FMOD (fibromodulin)
- PLCH2 (phospholipase C eta 2)
- PENK (proenkephalin)
- ZBTB3 (zinc finger and BTB domain containing 3)
- ZC2HC1C (zinc finger C2HC-type containing 1C)
- SCG5 (secretogranin V)
- IRF8 (interferon regulatory factor 8)
- POM121L2 (POM121 transmembrane nucleoporin like 2)
- MAL (mal, T cell differentiation protein (MAL blood group))
- HCRTR2 (hypocretin receptor 2)
- INHA (inhibin subunit alpha)
- MRPL41 (mitochondrial ribosomal protein L41)
- FBRS (fibrosin)
- GEMIN8 (gem nuclear organelle associated protein 8)
- OR12D2 (olfactory receptor family 12 subfamily D member 2)
- GEM (GTP binding protein overexpressed in skeletal muscle)
- MED31 (mediator complex subunit 31)
- SLC12A6 (solute carrier family 12 member 6)
- BCO1 (beta-carotene oxygenase 1)
- FBXL8 (F-box and leucine rich repeat protein 8)
- PPP4R3B (protein phosphatase 4 regulatory subunit 3B)
- SLN (sarcolipin)
- ATG10 (autophagy related 10)
- IRF1 (interferon regulatory factor 1)
- KCNE1 (potassium voltage-gated channel subfamily E regulatory subunit 1)
- CEND1 (cell cycle exit and neuronal differentiation 1)
- SULT4A1 (sulfotransferase family 4A member 1)
- ANKRD7 (ankyrin repeat domain 7)
- FARP2 (FERM, ARH/RhoGEF and pleckstrin domain protein 2)
- CD34 (CD34 molecule)
